Gene set: GSE153836 11 V 2 FLUOXETINE MOUSE
Species: Mus musculus
Database: Enrichr library RummaGEO DrugPerturbations 2025
Study: GSE153836
Set type: genes differentially expressed after treatment with a drug or compound
Resource: https://rummageo.com/

Up-regulated or higher (1585):
Lrp1b, Asphd2, Klhdc8b, Sod2, Jazf1, Pid1, Sorcs1, Mblac2, Pcp4, Gabbr2, Rxrg, Ankrd12, Zc4h2, Hdac11, Srpx2, Kcnq2, CKMT1B, Flrt1, Aqp4, Fam234b, Osbpl2, Shisa6, Zfp316, Plxnb2, Lrrtm3,
Mdga2, Cpne5, Arrb1, Hivep2, Cmip, Rasl10b, Dock4, Foxo6, Podxl2, Nwd1, Pitpnc1, Masp1, Kcnj11, Rsrp1, Adcy5, Dop1a, Ndrg2, Rab9b, Septin5, Rab12, Ceacam16, Triqk, Nlgn1, Olig2, Lrrtm2,
Fam217b, Mindy2, Mturn, Rab3c, Epha5, Cdh8, Ankmy2, Ttc9b, Gucy1b1, Kcnip1, Sez6, Dip2c, Snx32, Eps15, Bicd1, Atrn, Plpp3, Syt7, Dmd, Atp2b2, Inafm1, Pde4d, Rlbp1, Chd5, Syngr1,
Spag6, Prkar1b, Adcy8, Rapgef3, Map9, Dtna, Abat, Crb1, Igsf10, Fev, Lrp1, Gabra2, Lingo3, Ncam1, Slc1a4, Srpk2, Csmd2, Ptgds, Gpr162, Slc39a3, Fut9, Frmd3, Timp2, Pcdh1, Asic4,
Kcnmb4, Aktip, B3gat2, Pcp4l1, Slc25a18, Unc79, Ppp2r2c, Ppm1e, Syp, Slc8a1, Gdap1, Fbxo31, Hexim2, Etv5, Zmym3, Panx2, Camk1d, Fxyd6, Syn2, Ptchd1, Igsf1, Serp2, Rps6kl1, Grm3, Vamp2,
Alcam, Sesn1, Zfp354c, Zmat1, Clip2, Lonrf2, Ddah1, Cntnap4, Sema6a, Cybrd1, Adamts10, Tmem176b, Apbb1, Pld1, Tunar, Exoc6b, Brsk1, Daam1, Pcdha5, Kcnk3, Anks1b, Ephb1, Gnl3l, Slitrk1, Cyria,
Cacnb1, Itm2b, Zmat4, Dipk1a, Magel2, Pcdhac2, Dner, Shisa7, Klf15, Gabrb3, Chrd, Rcan2, Clmp, Ypel5, Ephx1, St8sia2, Sema4f, Vezt, Pja2, Camk1, Kcnma1, Rnf152, Sarm1, Dglucy, Nr2c2,
Tmem132e, Kcnd2, Tub, Bach2, Agap1, Mark1, Mapre3, Nexmif, Traf3, Tenm2, Lyrm9, Prkcq, Elmo1, Gphn, Gpr137, Kcnn2, Ppp3r1, Plat, Nrn1, Ppp1r13b, Map2, Srsf12, Trim67, Lrrc73, Abr,
Tmem117, Araf, Bmerb1, Ptprd, Cadm3, Rnf182, Scn3b, Castor2, Dlk1, Prex1, Ybx2, Sv2a, Acvr1b, Nkiras1, Mab21l2, Olfm2, Gab2, Dok5, Atosa, Vstm2a, Slc66a2, Fyn, Peli3, Cers1, Hecw1,
Pkia, Adcy9, Snrpn, Fxyd7, Dbi, Spag9, Astn1, Eepd1, Dop1b, Gpr173, Stradb, Fmnl2, Gng4, Gnao1, Nkain3, Perm1, Fam219a, Sfxn5, Nap1l3, Tnik, Ttc28, Rgs7bp, Hk1, Eri3, Frmpd4,
Cdh10, Slc35a5, Ehbp1, Dpp6, Slc14a2, Csmd1, Ulk2, Maml2, Ccser1, Scamp1, Brox, Pcdha3, Cdh22, Stk32b, Tmem178b, Sppl2b, Apcdd1, Map1a, Xylt1, Sirpa, Scn1a, Kif1a, Ctif, Akap6, Ccdc136,
Zer1, Gprin2, Erbb4, Plcb1, Esrrg, Rimbp2, Spryd3, Nr3c1, Edil3, Syngr3, Gpt2, Macf1, Slitrk2, Slc24a2, Adgra1, S100b, Zbtb47, Uchl1, Hpcal4, Fcho1, Psd2, Synj1, Fam131a, Ip6k2, Ly6h,
Atp6v1g2, Fam131b, Alg10, Nfic, Dnajc18, Nrxn1, Nfia, Speg, Omg, Pak5, Stk32a, Stau2, Rusc2, Pla2g7, Phf24, Camk2n2, Susd4, Mgrn1, Kidins220, Kctd21, Jph3, Kif5c, Cacna1b, Slc8a2, Gria2,
Sybu, Purg, Kcns2, Mmd2, Adcy2, Alg2, Chst1, Slc22a23, Pdzd4, Kifc2, Pbx3, Lmo3, Ptms, Dchs1, Mboat2, Tle2, Nlgn2, Tcf7l2, Myo16, Atp1b2, Cep170, Rbm5, Orai2, Pabpc1l2b, Lrp11,
Dnajb5, Cdh11, Tmem198, Mras, Zcchc12, Prnp, Pdgfrb, Prmt2, En1, Gper1, Sparcl1, Adra1b, Slc6a11, Ppargc1a, Rab10, Nat8l, Zkscan2, Dtd1, Gabrg1, Cbarp, Fam124a, Arl8a, Myo5a, Mboat7, Ctnnd2,
Grm7, Wdr44, Chga, Hacd3, Nod1, Rnf41, Nt5dc3, Dclk2, Pafah1b1, Caly, Camkk1, Klhl3, Elovl4, Sorcs2, Zcchc18, Lrrc75b, Slc4a4, Npc1, Adamtsl1, Shisa9, Cdh7, Crtc1, Rims4, Abca2, Zcchc24,
Bcl7c, Fam110b, Slc27a2, Adamts12, Lrtm2, Mapk8ip1, Slc25a12, Scrn1, Rundc3b, Tril, Fam161b, Apba1, Grin3a, Ctnna2, Cplx1, Rab2a, Gpr158, Plxnc1, Olig1, Gfra2, Rasgef1b, Dennd5a, Txndc16, Pfn2, Slc30a10,
Marchf6, Hap1, Lzts3, Sptbn1, Slc6a15, Nbdy, KIAA1549L, Bicdl1, Abcg4, Hs3st4, Nrp2, Fam171b, Armcx3, Zfpm2, Chd9, Xpr1, Rcan3, Prkca, Inka2, Lrrc9, Ss18l1, Frat1, Spock3, Chst3, Ppp2r2b,
Trim62, Ppp1r3e, Wdr47, Grik4, Pea15a, Arhgef40, Adam22, Atcay, Magee1, Slc16a7, Tmem130, Scn2a, Ube2e2, Pik3r1, Samd5, Epn2, Nsg1, Maneal, Fam131c, Vash1, Marchf1, Coro2b, Slc16a2, Ccdc187, Urgcp,
Bace1, Sez6l2, Rasgrp2, Stat3, Rab40b, Dgki, Atp10b, B3galnt1, Dzip1, Fez1, Klhl23, Pde4a, Parp6, Plcb4, Trim66, Ncs1, Lgalsl, Cdc42ep3, Mtss1, Tdrd7, Luzp2, Maf, Opcml, Ttyh2, Sptan1,
Ank1, Dnaaf9, P2rx7, Phactr3, Reep5, Entrep2, Shank1, Scg2, Prkar2b, Tmem255b, Tusc3, Atp6ap2, Snx15, Dab1, Calcrl, Ppfia2, Irf2bpl, Cd99l2, Dnm1, Il1rap, Fbxl2, Cbx6, Smim14, Tubb2a, Syt11,
Hivep3, Fbxo9, Dok4, Mtss2, Enho, Slc2a13, Pnma8a, Egln3, Snap91, Cacna1g, Eid1, Agap2, Nnat, Atp6v0b, Rtn1, Scg5, Klhl29, Ltbp3, Pigt, Lancl3, Atat1, Lmtk3, Nrsn1, Gabrg2, Stoml1,
Apc, Cacnb3, Lratd1, Fgf12, Sardh, Arpp21, Zdhhc9, Acsbg1, Ubald1, Lipe, Dhx57, Wdr7, Dscaml1, Sema7a, Efna3, Atp8a1, Arhgef26, Sorbs1, Rit2, Fstl4, Col9a3, Svip, Amer2, Mff, Rabac1,
Tesk1, L1cam, Fry, Slitrk6, Nlgn3, Ncam2, Arhgef9, Socs7, Hsdl2, Adgrb2, Grin1, Camta1, Mcf2l, Prkcb, Smpdl3a, Gfod2, Dusp8, Lhfpl4, Cacnb4, Nrcam, Sez6l, Ap3b2, Gng3, Smarca1, Vstm2b,
Camk1g, Map3k12, Them4, Sorbs2, Tceal3, Elmod1, Ablim2, Rasa3, Cyp26b1, Prr18, Usp29, Plppr5, Qpct, Cadm4, Ncald, Atp9a, Tmem158, Rev3l, Tmem179, Wipf3, Armcx6, Gpr22, Csmd3, Pik3ip1, Fgf13,
Slc35f3, Mpv17l, Tmem59l, Asic2, Trim47, Klhl5, Limch1, Smarcc2, Ferry3, Saraf, Socs2, Rnf14, Mid2, Vwc2, Rgs6, Sel1l3, Slc24a3, Chl1, Hif3a, Zc2hc1a, Dusp15, Kif1b, Gabrb2, Stxbp1, Afap1,
Htr7, Ndrg3, Reps2, 6430548M08Rik, Kansl1l, Slc27a1, Zbtb8b, Man1c1, Btbd1, Mef2c, Samd10, Pink1, Tram1l1, Sdc3, Abcb9, Ptprr, Glud1, Stmn4, Ddx25, Pacsin1, Snap25, Scamp5, Sanbr, Nptxr, Gria3,
Ttyh3, Ahi1, Mvb12b, Add2, Slc6a9, Nrg3, Sh3gl2, Dscam, Plcd4, Sox4, Prrt2, Ttc3, Fgf14, Wasf1, Gdap1l1, Spast, Olfm3, Camsap2, Kcnc1, Aplp1, Mapt, Slitrk3, Amfr, Map3k10, Sgip1,
Shisal1, Pdxk, Snrk, Zfp827, Dlk2, St3gal2, Gad1, Clip3, Rftn2, B3galt6, Negr1, Sgcb, Rufy3, Lmcd1, Diras1, Fbxo44, Jakmip2, Pou6f1, Atp6v0c, S100a4, Ptpro, Plch2, Dip2a, Cpt1a, Cacng2,
Tmem9b, Chd3, Nfib, Cxadr, Arsb, Trim9, Sv2b, Rnf130, Kcnb2, Pde1b, Maged1, Slc35e4, Capn7, Stambp, Tmem45a, Inpp5f, Pnma2, Nyap1, Hrk, Nap1l2, Gucy2f, Cacnb2, Adgrb1, Mgat3, Tbkbp1,
Parp8, Nalf1, Syt3, Anapc2, Spns1, Cbr3, Ppp2r5b, Mtus2, Dok6, Ago4, Rbl2, Slc44a5, Usp20, Sirt2, Pnma8b, Bmal1, Polb, Tgfb2, Atp6ap1, Gria4, Ids, Elk3, Nrbp2, H2ac25, Tafa5,
Ikzf4, Atg9a, Gde1, Nrep, Zwint, Ntrk3, Syt16, Etv4, Serinc1, Plcxd3, Cend1, Fam13c, Bdh1, Tenm1, Tafa2, Tspan7, Ptpra, Garem2, Reep2, Zbtb4, Gnaz, Kif5a, Zyg11b, Mast1, Frrs1l,
Pip4k2b, Dzank1, Rgs2, Dpp10, Khdrbs2, Dclk1, Slc7a4, Tmem229a, Gpr161, Fgd5, Aff2, Csdc2, Cmpk1, Atp2b4, Hepacam, Sema4a, Phlpp1, Retreg2, Kcnh7, CNTNAP5, Fjx1, Rnf157, Fbll1, Klf12, Camk2b,
Selenop, Ptprs, Clstn3, Irs4, Fnbp1l, Fbxo41, Ric8b, Fbxo25, Parp11, Grk3, Cib2, Dagla, Sncaip, Tchh, Ankrd13d, Ankib1, Garnl3, Zfp46, St6galnac6, Slitrk4, Wdfy1, Ttc9, Adap1, Elfn1, Ppp1r14c,
Ptdss1, Myrip, Rtn4r, Pcdhgc3, Siah3, Clcn4, Cacna1c, Pgf, Ccdc184, Cdc42bpa, Dmxl2, Pdp1, Enpp5, Iglon5, Slc15a2, Cerk, Cd200, Tex2, Kat6b, Ophn1, Zfp467, Adamts2, Nalcn, Fam168a, Trib2,
Ap3m2, Eef2k, Npas3, Ckb, Gnal, Radil, Grm5, Cx3cl1, Pclo, Grina, Sec14l1, Trafd1, Bcl11b, Ptprz1, Cpeb1, Eml6, Atp6v0e2, Cdh13, Nell1, Plcl1, Lrfn5, Dpysl3, Galnt17, Maged2, Hsbp1,
Paqr8, Gpr137c, Lin7b, Rgs20, Gprin3, B3gat1, Hid1, Lmbr1, Plekhb1, Gprasp3, Epha7, Arhgef4, Kcnb1, Plppr2, Cadm2, Minar1, Slc4a8, Calm3, Rab6b, Cdk17, Mtmr1, Ntm, Eno2, Emc7, Ptprm,
Gprasp1, Glrb, Gng7, Bcl2, Tle5, Smim13, Sphkap, Rapgef5, Marchf11, Igsf8, Pcdh7, Adgrb3, Ppp1r3d, Nkain2, Tmem229b, Kcnj6, Cplx2, Slc1a1, Hcn4, Syt4, Camk2n1, St6gal2, Fchsd2, Ephb6, Ttll7,
Stmn3, Sgcz, Wdr17, Rai2, Ano4, Ctxn2, Tshz2, Pianp, Grin2a, Clcn3, Adgrl3, Gask1a, Ppfia3, Syn1, Ralgps1, Hcfc2, Cnih2, Dock3, Nfix, Heatr5b, Erich3, Myo6, Rac3, Shank2, Pde10a,
Kcnip2, Rab33a, Tcp11l1, Ube2ql1, Trim44, Gmpr, Grid2, Snx13, Cnrip1, Mro, Gdpd2, Slc4a10, Lsamp, Bex2, Rgs7, Cacna1h, Eef1a2, Rab6a, Dcx, Cyth1, Svop, Thra, Kif21b, Il18, Vwa8,
Smox, Smap2, Inpp4a, Slc9a6, Farp1, Pou3f1, Fam13a, Reln, Ppfia4, Syt1, Sult4a1, Phyhipl, Slc48a1, Dnal1, Erc2, Fndc10, Pnck, Tppp, Ttyh1, Gap43, Astn2, Frmpd3, Cyfip2, Lrrc4, Gpr27,
Abca5, Gabra4, Ppp1r26, Nrxn2, Rbms3, Stx1a, Foxj2, Adcyap1r1, Cntn3, Slc22a17, Mdga1, St3gal3, Nipa1, Pde4b, Cacng3, Macrod2, Insyn2a, Rundc3a, Fzd1, Nol4, Adgrl1, Cdk5r1, Lrfn1, Cadps, Chst2,
Tmem38a, Dpf3, Gnai1, Slc35f1, Elfn2, Ica1l, Ndn, Inpp4b, Eeig2, Epm2aip1, Pygb, Nipal3, Klhl32, Enox1, Rab3a, Trim32, Tom1l2, Smarcd3, Dync2i2, Zdhhc14, Syn3, Kndc1, Slc6a17, Tmeff2, Zhx1,
Rab30, Klhl1, Celf4, Cacng8, Bicral, Ccdc85a, Lrrc55, Camk2g, Slit3, Elapor2, Grm1, Slc6a1, Mpc1, Srr, Id4, Ackr1, Emp2, Vhl, Fn3k, Ssbp4, Tspoap1, Bbs7, Tnc, Pcdh9, B3galt1,
Tiam2, Tlcd3b, Fabp7, Mapk9, Gabra1, Stx12, Kcnc4, Celf5, Clec2l, Dnmt3a, Cds2, H1f2, Pak6, Col16a1, Magi2, Usp32, Kctd4, Fbxo7, Cdc42ep2, Plxna4, Trim46, Pknox2, Egfr, Snph, Unc13c,
Sestd1, Aldh1l2, Gng2, Rab39b, Nptn, Osbpl5, Cdo1, Irs1, Sox6, Tmem35a, pc, Slc9d1, Kif3b, Ksr1, Ccdc141, Ccdc190, Ncan, Nav3, Lrrc7, Aph1b, Aatk, Tmem181a, Tmem121b, Mmp16, Igdcc4,
Kif3c, Ampd3, Cryba2, Gabrq, Cntnap2, LOC728392, Dipk1c, Sfxn3, Lrrn3, Agl, Agpat3, Vat1l, Cxxc5, Enc1, Trp53bp1, Rps6ka5, Klhl8, Islr2, Atp1a3, Lrrc4c, Nfasc, Oprl1, Ppp1r12b, Stx7, Paqr9,
Ap2m1, Ptprj, Amph, Hlf, Dmtn, Rapgefl1, Disp2, Dnm3, Pcdh17, Actl6b, Mgst1, Dbndd2, Gprasp2, Daam2, Cnp, Atp8a2, Bcr, Gpr155, Pde9a, Shox2, Tmem145, Celf2, Mpp2, Rhobtb2, Septin8,
Rgs9, Ank2, Sh3kbp1, Cfap100, Agtpbp1, Pgr, Syngap1, Prelp, Pak1ip1, Cuedc1, Sema6d, Atxn1, Chrm2, Tmem132d, Rapgef4, Zfp57, Lingo1, Marchf4, Nap1l5, Neto1, Kcnn3, Bend6, Ctxn1, Rgma, Mxd4,
Tspyl4, Enpp2, Tmod2, Cltb, Pak3, Cnih3, Ppp3ca, Ap1s2, Med12l, Ca11, Sh3glb1, Slc25a23, Epb41l1, Nbl1, Neurl1b, Runx1t1, Dst, Cfap54, Gfra4, Brinp2, Brinp3, Stx1b, Igsf9b, Syt5, Ip6k1, Sptb,
Sspn, ZNF23, Katnal1, Mgat4c, Snap47, Gabarapl1, Brinp1, Ypel3, Ablim1, Myt1l, Creld1, Slc4a3, Il1rapl1, Lrrc4b, Arl10, Ankrd46, Jph4, Snx16, Kcna4, Fnbp1, Grid1, Abca1, Dlgap1, Dgkb, Slc5a3,
Chgb, Cadps2, Gabrg3, Prepl, Spire2, Sdk1, Shc4, Glrx2, Mb21d2, Nsmf, Cttnbp2, Stom, Adhfe1, Arl4a, Clasp2, Cbln1, Cbln2, Fmnl1, Serpine2, Slc23a2, Insyn1, Tanc2, Gpm6a, Dlg4, Pkd1,
Tmcc3, Jakmip1, Cbfa2t3, Cpne4, Pcdh15, Mkrn1, Mapk10, Zdhhc2, Bcl9l, Prickle2, Pitpnm3, Kcnk2, Dnajc6, Sec11c, Cpe, Stmn2, Ccser2, Sptbn4, Ndfip1, Gucy1a1, Reep1, Mlc1, Carmil2, Robo2, Gsg1l,
Dpy19l3, Pfkm, Cntn1, Tmem200a, Zfp667, Gad2, N4bp2l1, Tro, Mllt11, Dpf1, Ccdc106, Plpp7, Arfgef3, SERF1B, Pxk, Cacng4, Ryr3, Sp7, Gpm6b, Lhx4, Pgap4, Mfhas1, Ahdc1, Gprin1, Gfpt1,
Kcnip3, Gpr85, Scn3a, Arl6ip5, Chrm3, Grip2, Gabbr1, Sox8, Aldoc, Ncoa1, Prkacb, Cacna1a, Snca, Nat14, Lypd1, Cd1d1, Chst10, Rimkla, Cacna2d1, Mgat5, Shc3, Fads3, Unc5d, Sntg2, Slc1a3,
Nacc2, Pdlim4, Csrnp3, Grik1, Asphd1, Nanos1, Tcf25, Plxdc2, Sh3bp5, Sema5a, Samd12, Klhl7, Kcnc2, Lhfpl3, Kcnq3, Gdi1, Sqstm1, Kirrel3, Insyn2b, Cspg5, Abhd4, Nol4l, Rtn3, Adgrg1, Adamts5,
Adam12, Atp6v1a, Sobp, Acat1, Grik5, Scaper, Kcna2, Gnaq, Etv1, Kcne5, Amer3, Ksr2, Pcdh10, Spred3, Rnf180, Nckap5, Rgs17, Bcl11a, Esrrb, Lrp8, Nbea, Dnajc5, Gria1, Cntn5, Capn5,
Nova1, Wdr13, ZNF558, Pcdh11x, Evi5l, Psd, Acox1, Npdc1, Upp2, Plppr1, Iqsec3, Tmem240, Gabra3, Tusc1, Ptpn5, Gfod1, Srcin1, Dkk3, Dock10, Rnf112, Ube2h, Etnk1, Dbndd1, Lmo4, Snx27,
Lxn, Ptprt, Slitrk5, Kifap3, Asrgl1, Napb, Marchf8, Samd14, Vsnl1, Gas6, Pcsk1n, Tmem44, Grik2, Cpeb4, Lrrc49, Gabra5, Pcyt1b, Calm1, Mmp24, Spry2, Nim1k, Cgref1, Wsb2, B3galt2, Tmx4,
Plekhb2, Slc9a7, Stard3nl, Mmaa, Epha6, Nedd4l, Rnf227, Gabrb1, Marchf9, Slc38a3, Ptpdc1, Trappc2, Pcdhgc4, Serpini1, Lrrn2, Ttll11, Ankra2, Inpp1, Scarb2, Dtx1, Kif26b, Klf7, Ntrk2, Rab3b, Clec3b,
Phactr1, Pcsk2, Creg2, Ccpg1, Pld2, Spats2l, Abcg1, Rnf32, Pag1, KIAA0408, Vcam1, Cbs, Camk2d, Ntng1, Kcnf1, Gpr17, Ndrg4, Oxct1, Golga7b, Kctd7, Ralyl, Mt3, Tnrc18, Aldh1l1, Rbfox3,
Bcan, Herc3, Galnt16, Neto2, Nav1, S1pr1, Ccdc28b, Ablim3, Acsl6, Acap3, Fam120c, Rubcn, Cbx4, Zdhhc22, Banp, Dipk1b, Sema3a, Sema6b, Scrg1, Tcp11l2, Kif3a, Top6bl, Appl2, Xkr4, Itfg1,
Rabgap1l, Inhbb, Megf11, Mtmr7, Endod1, P3h3, Pnma8c, Tbc1d12, Mapre2, Iqsec2, Rims1, Kctd12, Vps13d, Kcnd3, Arhgap35, Shroom2, Psd3, Mfn2, Slc12a5, Gas7, Ppp2r3a, Kcna6, Arhgap44, Zscan2, Acss1,
Celf6, Aplp2, Man2a2, Sh3gl3, Atp13a2, Dmrta1, Ca10, Atp6v0d1, Nr4a2

Down-regulated or lower (1363):
Chst15, Cln6, Metap1, Bmf, Dscc1, Rbl1, Tardbp, Tmem123, Cdc14a, Snip1, Lsm4, Prmt1, Lbr, Ddias, Exosc3, Dnttip2, Nrarp, Tdp2, Tent2, Arhgap28, Tlk2, Nup133, Ranbp1, Lsm8, Map7,
Arhgap10, Myzap, Snd1, Ythdf1, Scaf11, Rbm14, Colgalt1, Csnk1g2, Stk4, Pax6, Lin9, Ier2, Papola, Axin1, Baz1a, Ildr2, Qars1, Wdr33, Lamb1, Cox10, Kdelr3, Suv39h1, Eif4g1, Gtf3c4, Nup107,
Gtpbp4, Erbin, Ranbp2, Rbm8a, Prkd3, Espn, Rpa2, Lsr, Cartpt, Phactr4, Antxr2, Htatsf1, Emilin2, Ago1, Nudt5, Pop4, Zfp422, Hmga2, Cpap, Epb41l4a, C1qbp, Cct2, Zbed4, Tubg1, B3gnt5,
Scube3, Rpl3, Oat, Gcnt4, Kif24, Wars1, Ube2l6, Clmn, Mpzl2, Col4a2, Nup205, POM121C, Rhobtb3, Nxf1, Tpr, Snrpd3, Gatad2a, Pan2, Cdc25b, Ppp2r1b, Arhgef16, Senp2, Smc2, Incenp, Tfdp2,
Usp25, Marveld2, Cdc34, Rpap1, Pskh1, Cdca4, Sephs1, Umps, Wbp11, Anp32a, Rarb, Lgi4, Zfp146, Adam19, E2f4, Ankrd1, Topbp1, Gbx1, Cdca7, Smg5, Pphln1, Mastl, Fam133b, Rfk, Dazap2,
Rxra, Eif4enif1, Dspp, Mpp7, Sox3, Wdr77, Samhd1, Shq1, Pwp1, Armcx4, Nefm, Serping1, Fanca, Plekha7, Dlgap5, Ddx52, Msh2, Ezh2, Nsl1, Gli3, Prmt5, E2f2, Hes2, Caprin1, Msi1,
Acly, Myo1b, Man2b1, Igf2bp2, Fhod1, Hhat, Cnbp, Actn1, Sufu, Rcor2, Csrp2, Hspa14, Ppp1ca, Rrp12, Lsm6, Ilf2, Ppp4c, Zc3h14, Ube2i, Nolc1, Trim59, Taf1d, Ncaph, Cep78, B4galt1,
Sesn2, Pdlim1, Ackr3, Moxd1, Pth1r, Nsun2, Kit, Itpa, Trib1, Dhx9, Itprip, Armc10, Espl1, Rras2, Pidd1, Parp1, Aars2, Kntc1, Taf11, Krt20, Ube2c, Pbk, Usp51, Cep192, Cit,
Ckap4, Sprtn, Isg20l2, Stra6, Pdlim7, Zfp664, Idi1, Kdm5a, Aspm, Cdc42ep4, Csde1, Cchcr1, Nup210, Col4a1, Pak4, Pold3, Msantd3, Nefl, Iars1, Eif2b5, Hhipl1, Dffa, Fgfr4, Dera, Bclaf1,
Dclre1b, Spsb4, Tpx2, Rps6ka6, R3hcc1, Ddx11, Dhx40, Parn, Btaf1, Bend3, Ppp4r3b, Timm50, Homer3, Trmt2a, Ccdc18, Ints14, Cpn1, Edem1, Gjd3, Nfxl1, Vars1, Ttf2, Ube2j2, Myh7, Ddb1,
Ruvbl2, Cotl1, Srpk1, Kif2c, Dus1l, Rassf8, Irf8, Nt5dc2, Hmgb2, Ddx10, Ccnk, Rrm2, Edaradd, Stk24, Cecr2, Stip1, Rdh10, Nol10, Nup155, Casp6, Cemip2, Rmp64, Rev1, Thoc3, Ppie,
Foxq1, Aldh18a1, Chrnb1, Rbm17, Rassf3, Ddx20, Epas1, Rbms2, Ctsh, Pds5a, Chrac1, Epb41, Yap1, Srsf6, Tube1, Mcm3, Epha4, Bms1, Prdx4, Rhno1, Ankrd49, Ppl, Riok2, Llgl2, Exo1,
E2f6, Slk, Mrpl40, Arhgef17, Tlk1, Chrna3, Acin1, Cpm, Gstcd, Tnfrsf12a, Tbrg4, Flt1, Psmd4, Vrk1, Atm, Api5, Rad23b, Numa1, Hmgn1, Stk35, Rnps1, Ska2, Dcp2, Nuak2, Gins3,
Hnrnpa3, Me2, Anp32b, Ankrd33b, Lpar2, Fgf3, Tnk1, Gpsm2, Smchd1, Tmem219, Map3k7, Scube2, Spats2, Ldlrap1, Hoxc5, Ormdl1, Als2cl, Mtcl1, Pwp2, Myh9, Rffl, Nup62cl, KIF4A, Morc4, Pacsin2,
Hnrnpa2b1, Rad21, Csrp1, Socs6, Tfg, Prkcd, Lipa, Mapk11, Ttll4, Cdk2, Nudt15, Hnrnpa1, Gprc5c, Fus, Kif11, Ocel1, Ptp4a2, Cdc25a, Nup88, Plk1, Dnajc9, ZNF646, Szrd1, Eogt, Lig3,
Chaf1b, Hnrnpll, Ctsl, Rab11fip1, Riok1, Abcf1, Fkbp3, Bin3, Cenpa, Dhfr, Ptbp1, Ptma, Usp39, Sparc, Gga2, Hnrnpc, Cdc27, Mrpl12, Ppil1, Pitpnb, Rbm38, Stard10, Ocln, Cdc23, Adsl,
Dck, Cep128, Heatr3, Dab2, Ssrp1, Igf2r, Ncaph2, Chd7, METTL2A, Prss12, Hnrnpl, Cdk4, Ints2, Lmnb2, Sass6, Mycl, Sapcd2, Zfp687, Slc12a7, Scrib, Dnmt1, Lin28b, Fbxw8, Ssbp1, Nhlh2,
Tcp1, Dcp1a, Dnpep, Exosc8, Eif3b, S100g, Tax1bp3, Parl, Cenpl, Wnt7a, Kcnk16, Arhgef5, Map3k11, Fbxl14, Mms22l, Srsf1, Haus5, Srrt, Ddx46, Hyou1, St14, Mgam, Polr2b, Gbx2, Aurkb,
Fen1, Abcd2, Tmem248, Nop53, Greb1, Etf1, Hnrnpd, Zbtb16, Homez, Kif18a, Tpm4, Dbr1, Prpf3, Neil3, Sh3tc2, Brpf1, Traip, Hic2, Prr11, Gnpat, Cdc45, Rnf44, Ergic2, Pabpc4, Mdk,
Luzp1, Cep55, Skp2, Psmd2, Ccnjl, Cbx2, E2f7, Zfp91, Psmc1, Limd1, Mbtd1, Tceal9, Ppp1r8, Acads, Ahctf1, Cryab, Maml1, Kdf1, Abl1, Hmgb3, Orc6, Haus2, Esrp2, Top3a, Ctdp1,
Golm1, Nsmce4a, Rcbtb1, Cldn8, Nop56, Fxyd3, Ckap5, Pole, Psme4, Bcl2l11, Gata6, Trpm6, Eml3, Birc5, Nsmaf, Six5, Xylb, Utp3, Tfrc, Slc7a5, Insig1, Mpg, Pcna, Polr2m, Rbm19,
Hoxd4, Tfdp1, Hnrnpk, Srsf10, Tdg, Igdcc3, Prss23, Zkscan17, Bzw1, Fam98b, Hif1an, Pcnt, Map2k6, Ptpn14, Slc7a6, Cdc42se2, Cdc37, Haspin, Psmd14, Neurod4, Cip2a, Cntrl, Sf3b3, Chd1, Pif1,
Cndp2, Lrrc59, Ldha, Pde4c, Tram1, F11r, Epb41l5, Cemip, Sfpq, Obsl1, Pakap, Kmt5a, Adgrl2, Sema3d, Haus3, Bend4, Khdrbs1, Ncbp1, Foxb1, Pa2g4, Ppp4r3a, Nin, Snrpb2, Uspl1, Serpinh1,
Recql, Gar1, Fzd7, Ptrh2, Irx3, Palld, Kctd11, Tamm41, Strn3, Asf1b, Tubb4b, Pgm3, Rassf9, G3bp1, Uck2, Ndnf, Tmed2, Mis18a, Grsf1, Snrpa1, Ninl, Gadd45b, Bcam, Chrnb4, Sdc1,
Siral2, Anapc1, Itgb3bp, Crabp2, U2af2, Rfc2, ZNF280B, Cenpe, Pwwp2b, Ercc6l, Jag1, Hnrnph1, Tmem144, Esf1, Nono, Cul1, Peg10, Thap12, Smndc1, Ddx54, Brca2, Chek1, Uhrf1, Rad18, Cd2bp2,
Kpnb1, Apool, Appbp2, Pkn3, Arl6ip4, Suv39h2, Angpt2, Spdl1, Ctcf, Srsf3, Rad54l, Zfp41, Eif4e3, Smim12, Cnot1, Mapk12, Rfc4, Ccnj, Irx5, Palm3, Rhot2, Sowahb, Chaf1a, Trim71, Ccdc163,
Alyref, Mis12, Txlna, Fubp1, Eya4, Ube2g2, Ckap2, Nfkb1, Neurog1, Nsa2, Ipo11, Rfwd3, Niban2, Mrpl47, Trmt10a, Cmtm4, Prpf31, Acvr2b, Plk4, Kif22, Nfyc, Ntrk1, Atp13a3, Ift74, Pclaf,
Nsun4, Tinf2, Pcgf5, Fam110a, Naa40, Galnt7, Tgfbr1, Phrf1, Pdk3, Rbm15b, Cab39, Sp2, Lin54, Gtf2h3, Myh10, Bbx, Etv6, Stxbp2, Igf2bp1, Cep152, Eva1a, Ttf1, Pawr, Doc2a, Impdh2,
Btbd17, Hmgn2, Tfam, H2ax, Emg1, Snrnp48, Grk6, Nup98, Klf4, Angptl2, Adrm1, Knop1, Cldn6, Cenph, E2f3, Pde7a, Dlst, Gen1, Stil, Kif14, Arfgap2, Med17, Fam91a1, Hexim1, Cdk2ap1,
Psmc6, Plekhh1, Pask, Ccnd2, Stk11ip, Hs3st1, Troap, Mapk14, Sack1h, Uba2, Tcof1, Akr7a5, Tyms, Mrps9, Nedd4, Zzz3, Ubn1, Flnb, Casp8ap2, Tcim, Cdca5, Ccnb2, Drg1, Ccn2, Smc6,
Knstrn, Ints12, Spag5, Pole3, Rrp7a, Eftud2, Hoxa1, Zfp207, Ddx39b, Spart, Heg1, Sfrp2, Mki67, Mat2b, Nfatc3, Dna2, Kif23, Ints7, Rbbp7, Elf4, Dek, Lamc2, Mcm6, Cd151, Satb2,
Hmg20b, Plagl1, Shmt2, Aco1, Litaf, Gpd2, Tjp2, Copg2, Sclt1, Ccnd1, Adss2, Ilf3, Msl3, Senp1, Rbbp4, Dtx4, Chmp1b, Cdc42bpg, Ssr1, Dgcr8, Enox2, Cand1, Haus6, Pim1, Rbm39,
Plaur, Eif5b, Thrap3, H6pd, Unc119b, H2az1, Nelfa, Dram1, Sf3a2, Selenoh, Sf1, H2az2, Slc7a1, Odf2l, Jpt2, Ect2, Nup62, Ankhd1, Fignl2, Snrpe, Slc35g1, Zbtb39, Polq, Cdc6, Atad5,
Lyn, Ccar1, Mtfr1, Ppfia1, Ptpn21, Sec23b, Gpalpp1, Taf5l, Prpf40a, Recql4, Wdhd1, Imp4, Iqgap3, Nmral1, Fzd2, Clu, Cldn7, Mylk, Acer2, Xrcc1, Pctp, Rfc3, Rcc2, Dsn1, Sox13,
Plch1, Crabp1, Sumo2, Baz1b, Patj, Gli1, Zmynd19, Ncapd2, Pspc1, Mapkapk2, Trip6, Casp2, Tead4, Zc3h18, Spint2, Cnot9, Nup153, Emid1, Ercc1, Eif4h, Mcm7, Snrnp200, KIAA0586, Psat1, Pole2,
Cep72, Acta1, Rrs1, Rnf4, Taf13, Eif5, Mcm8, Smo, Cdc25c, Med6, Pard6b, Fst, Hjurp, Lsm3, Slf1, Nhlh1, Wdr5, Zfp36l1, Ltbp1, Adgra3, Txnrd1, Mcm5, Mybbp1a, Zfp143, Pdia5,
Pwwp3a, Pdap1, Smtn, Tk1, Ccdc86, Cdc123, Usp1, Nup50, Mreg, Prc1, Pola2, Mad2l1, Arhgap17, Nrf1, Clic6, Igf2bp3, Sart3, Fsaf1, Lta4h, Mtbp, Trim28, Tead2, Pgd, Ewsr1, Ajuba,
Hmgb1, Pcbp4, Gcnt1, Ptk2, Mettl14, Spon2, Pes1, Msx2, Rdx, Wdr62, Aimp1, Lmnb1, Slc16a1, Prim1, Cdkn1c, Gskip, Hdlbp, Grm2, Lipg, Klb, Plpp2, Smad4, Taf15, Rbm3, Tnpo1,
Prpf4, Cep89, Lzts2, Snrpd1, Hnf4a, Pmpca, Fzd6, Fignl1, Srp68, Xrn2, Fermt1, Eif6, Clspn, Grb10, Otud4, Arid3a, Mcmbp, Ssb, Foxm1, Tubgcp4, Rabl3, Ccne2, Gata4, Ccdc9, Kctd9,
Tuba1b, Rps6ka3, Raly, Kcng1, Cdk8, Lig1, Maea, Mybpc3, Eif1ad, Cherp, Mob3b, Dele1, Cdca7l, Cnmd, Mta2, Irf4, Myl3, Thoc6, Smcr8, Hspg2, Tcf3, Srsf2, Cand2, Naa15, Mre11a,
Rassf4, Brca1, Ticrr, Melk, Nphp1, Cdkn2b, Ddx21, Cdca3, Lgr4, Kif12, Nexn, Polr3c, Rbm22, Gins2, Ccdc34, Fbxo5, Rnase4, Plk3, Pkn1, Smarce1, Rnaseh2a, Zfp516, Zw10, Fam181a, Cep76,
Hnf1b, Jade3, Cldn12, Psmd1, Slc39a8, Zgrf1, Uaca, Timeless, Anp32e, Fhdc1, Mob1a, Casp8, Lrpap1, Top2a, Nup54, Dhx32, Mtfr2, Cpsf2, Mbd4, Nasp, Hnrnpul1, Tbl3, Ivns1abp, Pou3f2, Skida1,
Metrn, Zdhhc15, Emd, Rps6, Cdt1, Cdk12, Zfp219, Kat14, Lgmn, Ccna2, Gabpb2, Virma, Tipin, Mis18bp1, Saxo6, Sack1d, Slc25a30, Macc1, Ddx39a, Phb2, Tfap4, Cenpo, Pus1, Rpp30, Mboat1,
Togaram1, Tedc1, Pip5k1b, Dhx15, Drd2, Pdcd6ip, Snrnp40, Dnajc11, Hnrnpab, Zfp710, Arl4d, Smyd2, Gtf3c2, Pprc1, Rcc1, Nr2f6, Eif4a3, Ddx3x, Rcbtb2, Rprd1b, Smc3, Tspan9, Knl1, Xpo5, Noc2l,
Chtf18, Ttk, Tubgcp3, Myo5b, Smc1a, Clic4, Ccnd3, Dstn, Lamc1, Phldb2, Sf3b2, Cep295, Rai14, P4hb, Tmpo, Ckap2l, Cdca8, Hnrnph3, Sf3a3, Lama1, Cdv3, Rtkn2, Cenpf, Nup188, Pycr2,
Afp, Setdb2, Macroh2a1, Dis3, Nppb, Polr2a, Tbrg1, Sox17, Med4, Ubap2l, Mcm2, Sgo1, Tgfbr3, Plagl2, Isy1, Eif3g, Qrich1, Tuft1, Rars1, Rad51ap1, Ubap2, Blm, Sh2b3, Dpp4, Cbx1,
Slc26a2, Fkbp1a, Gucd1, Kctd10, Ppa1, Arl5b, Tra2b, Rsl1d1, Odc1, Ctps1, Baz2a, Ift56, Kif15, Rbbp8, Brip1, Med8, Ankrd17, Smarcc1, Nifk, Zbtb42, Ccnf, Scpep1, Gspt1, Slbp, Ddx19b,
Coq2, Map3k3, Tacc3, Epop, Ccn1, Rasl11a, Ca14, Cenpn, Actl6a, Bora, Tle3, Vps26a, Gabpb1, Nusap1, Krr1, Plekha8, Podxl, Rps6ka2, Chd1l, Eef1g, Llgl1, Hnrnpdl, Wdr3, Wdr76, Eme1,
Mtrex, Nrm, Srsf7, Retreg1, Myof, Dhcr24, Shcbp1, Ppm1d, Chd4, Olig3, Tedc2, Hes5, Hnrnpm, Cfap20dc, Dusp16, Polr1h, Ppat, Magohb, Bmi1, Cwc22, Ints9, Lsm14a, Hoxb4, Parm1, Paxip1,
Dpp3, Bub3, Phf21b, Tex30, Ldlr, Bhlhe23, Tgif2, Mtap, Mdc1, Ring1, E2f1, Mybl1, Snrpc, Racgap1, Esyt1, Hkdc1, Clint1, Itga5, Glipr1, Xrcc3, Pmf1, Sh3gl1, Miip, Tmprss2, Rnaseh2b,
Prpf19, Ncapg2, Nemp1, Snrpb, Fkbp5, Cnn3, Mcm4, Cttn, Pkm, Hnrnpf, Plekhg3, Bag2, Dbx1, B3galnt2, Stk40, Atxn3, Gtf2f1, Gpc6, Ndc80, Rflnb, Creb3l1, Mllt10, Etv3, Psma1, Adissp,
Tinagl1, Mknk2, Med22, Ripk4, Cmtm7, Nelfcd, Atf3, Smc4, Tpm3, Tcf19, Hcfc1, Ifi30, Trim27, Elf1, Nde1, Patz1, Ptprf, Vps4b, Spc25, Plod2, Inip, Nup85, Gpx3, Lsg1, Kcnk5,
Bcl2l12, Cstf1, Itga3, Cited1, Baiap2l1, Cdca2, Eif4g2, Sdad1, Tut1, Mtr, Klf8, Greb1l, Kif20a, Nap1l1, Tkt, Hnrnpu, Rad51, Zc3hav1l, Vangl1, Dut, Alms1, Rrm1, Foxp4, Pwwp3b, Arhgap11a,
Tcerg1, Supt16, Pcbp1, Clcn5, Pimreg, Pkmyt1, Sox7, Pola1, Mycn, Poldip3, Otud7b, Man1a2, Gli2, Umod, Srsf9, Ctdspl, Aldh16a1, Pitx1, Gapdh, Lsm2, Cyp26a1, Gmnn, Il4ra, Card10, Dcaf1,
Ihh, Oxsr1, Frmpd1, Misp3, Dtl, Eif3d, Ccdc25, Nuf2, Gmps, Srf, Pbx2, Sin3a, Smarca5
